CPC013 HEPG2 6H-BRD-K19166598-10.0
Homo sapiens, Enrichr library LINCS L1000 Chem Pert

Set type: genes differentially expressed after treatment with a drug or compound
Resource: https://clue.io/

Up-regulated or higher (90):
- EIF5A (eukaryotic translation initiation factor 5A)
- KAT7 (lysine acetyltransferase 7)
- INO80B (INO80 complex subunit B)
- DDX19A (DEAD-box helicase 19A)
- PIP (prolactin induced protein)
- ARHGAP35 (Rho GTPase activating protein 35)
- ADCY2 (adenylate cyclase 2)
- ARHGAP33 (Rho GTPase activating protein 33)
- COL4A3 (collagen type IV alpha 3 chain)
- RBM15B (RNA binding motif protein 15B)
- DIMT1 (DIM1 rRNA methyltransferase and ribosome maturation factor)
- ACSL1 (acyl-CoA synthetase long chain family member 1)
- UTP25 (UTP25 small subunit processome component)
- SULT1E1 (sulfotransferase family 1E member 1)
- CYP51A1 (cytochrome P450 family 51 subfamily A member 1)
- NAXD (NAD(P)HX dehydratase)
- DEFB1 (defensin beta 1)
- LMO4 (LIM domain only 4)
- PRPF4 (pre-mRNA splicing tri-snRNP complex factor PRPF4)
- NFIB (nuclear factor I B)
- GREM2 (gremlin 2, DAN family BMP antagonist)
- DLGAP4 (DLG associated protein 4)
- LACTB2 (lactamase beta 2)
- ANP32A (acidic nuclear phosphoprotein 32 family member A)
- CLEC7A (C-type lectin domain containing 7A)
- TMEM70 (transmembrane protein 70)
- ADH5 (alcohol dehydrogenase 5 (class III), chi polypeptide)
- ZNF512B (zinc finger protein 512B)
- HTR2C (5-hydroxytryptamine receptor 2C)
- PSG3 (pregnancy specific beta-1-glycoprotein 3)
- HIGD1B (HIG1 hypoxia inducible domain family member 1B)
- PRY (PTPN13 like Y-linked)
- CEP104 (centrosomal protein 104)
- CROCC (ciliary rootlet coiled-coil, rootletin)
- ADAMTS7 (ADAM metallopeptidase with thrombospondin type 1 motif 7)
- HBB (hemoglobin subunit beta)
- ASGR2 (asialoglycoprotein receptor 2)
- ABCA5 (ATP binding cassette subfamily A member 5)
- CCL25 (C-C motif chemokine ligand 25)
- BRCA2 (BRCA2 DNA repair associated)
- ZWILCH (zwilch kinetochore protein)
- CLPX (caseinolytic mitochondrial matrix peptidase chaperone subunit X)
- FGA (fibrinogen alpha chain)
- OSBPL7 (oxysterol binding protein like 7)
- PYGL (glycogen phosphorylase L)
- DMWD (DM1 locus, WD repeat containing)
- CDH3 (cadherin 3)
- TGFB2 (transforming growth factor beta 2)
- ZNF821 (zinc finger protein 821)
- BCAR3 (BCAR3 adaptor protein, NSP family member)
- CACYBP (calcyclin binding protein)
- CBFA2T2 (CBFA2/RUNX1 partner transcriptional co-repressor 2)
- PYY (peptide YY)
- ERG28 (ergosterol biosynthesis 28 homolog)
- COCH (cochlin)
- ARF6 (ARF GTPase 6)
- RAD50 (RAD50 double strand break repair protein)
- ZNF83 (zinc finger protein 83)
- CBLL1 (Cbl proto-oncogene like 1)
- ALG12 (ALG12 alpha-1,6-mannosyltransferase)
- AAGAB (alpha and gamma adaptin binding protein)
- DPYSL4 (dihydropyrimidinase like 4)
- FNDC3A (fibronectin type III domain containing 3A)
- ZNF862 (zinc finger protein 862)
- ARIH1 (ariadne RBR E3 ubiquitin protein ligase 1)
- JUN (Jun proto-oncogene, AP-1 transcription factor subunit)
- IL13RA1 (interleukin 13 receptor subunit alpha 1)
- DSG2 (desmoglein 2)
- TRPM3 (transient receptor potential cation channel subfamily M member 3)
- CNDP2 (carnosine dipeptidase 2)
- ASRGL1 (asparaginase and isoaspartyl peptidase 1)
- ADAMTS8 (ADAM metallopeptidase with thrombospondin type 1 motif 8)
- CMAHP (cytidine monophospho-N-acetylneuraminic acid hydroxylase, pseudogene)
- CLCNKB (chloride voltage-gated channel Kb)
- ERG (ETS transcription factor ERG)
- CASP6 (caspase 6)
- E2F4 (E2F transcription factor 4)
- BATF (basic leucine zipper ATF-like transcription factor)
- RB1 (RB transcriptional corepressor 1)
- NUP62 (nucleoporin 62)
- EPOR (erythropoietin receptor)
- PDLIM4 (PDZ and LIM domain 4)
- ATF7IP2 (activating transcription factor 7 interacting protein 2)
- C5 (complement C5)
- ZWINT (ZW10 interacting kinetochore protein)
- SLC14A2 (solute carrier family 14 member 2)
- HTR3A (5-hydroxytryptamine receptor 3A)
- DHX38 (DEAH-box helicase 38)
- NPHP4 (nephrocystin 4)
- GGT1 (gamma-glutamyltransferase 1)

Down-regulated or lower (52):
ABCF3, ABHD2, ADAM17, AHCYL2, ALDH9A1, ALDOA, APRT, ASAP3, ATXN7L1, BTD, CALU, CAPN10, CCT8L2, CCZ1, CDC16, CEP85, CLEC1B, CLSTN1, CLU, COLGALT2, COPZ1, CTBS, DTNA, EED, EPHB6,
FKBP4, GMFB, GP2, H2BC8, HAVCR1, HCG4B, HTR5A, HUS1, HUWE1, ITGB4, LAMA3, LAMB4, LOC644450, LPGAT1, MMP1, OPRM1, RFPL2, RHEB, RREB1, SLC26A1, SNHG32, SOX11, STK10, TLE1, TMT1A,
VCAN, VIPAS39
